# CPC004 HCC515 24H-dephostatin-10.0

Organism: Homo sapiens
Source: Enrichr library LINCS L1000 Chem Pert
Set type: genes differentially expressed after treatment with a drug or compound
Resource: https://clue.io/

Up-regulated or higher (87):
- ABCA6 (ATP binding cassette subfamily A member 6)
- ACAA2 (acetyl-CoA acyltransferase 2)
- AMDHD2 (amidohydrolase domain containing 2)
- ANGEL2 (angel homolog 2)
- ARHGAP28 (Rho GTPase activating protein 28)
- ATP1B1 (ATPase Na+/K+ transporting subunit beta 1)
- ATRAID (all-trans retinoic acid induced differentiation factor)
- BAG3 (BAG cochaperone 3)
- BRCA1 (BRCA1 DNA repair associated)
- CAPRIN1 (cell cycle associated protein 1)
- CDC42BPA (CDC42 binding protein kinase alpha)
- CHAC1 (ChaC glutathione specific gamma-glutamylcyclotransferase 1)
- COL19A1 (collagen type XIX alpha 1 chain)
- CTSE (cathepsin E)
- DTNA (dystrobrevin alpha)
- DYRK3 (dual specificity tyrosine phosphorylation regulated kinase 3)
- FERMT2 (FERM domain containing kindlin 2)
- FSD1 (fibronectin type III and SPRY domain containing 1)
- GCLC (glutamate-cysteine ligase catalytic subunit)
- GJD2 (gap junction protein delta 2)
- GNL3L (G protein nucleolar 3 like)
- HAVCR1 (hepatitis A virus cellular receptor 1)
- HES1 (hes family bHLH transcription factor 1)
- HTR3A (5-hydroxytryptamine receptor 3A)
- HYAL4 (hyaluronidase 4)
- IGHM (immunoglobulin heavy constant mu)
- IGKC (immunoglobulin kappa constant)
- ITGA4 (integrin subunit alpha 4)
- ITGB1BP1 (integrin subunit beta 1 binding protein 1)
- KDM4A (lysine demethylase 4A)
- KLHL9 (kelch like family member 9)
- LOC100499177
- LSM14A (LSM14A mRNA processing body assembly factor)
- MARS1 (methionyl-tRNA synthetase 1)
- MBNL1 (muscleblind like splicing regulator 1)
- MLEC (malectin)
- MLNR (motilin receptor)
- MYCBP2 (MYC binding protein 2)
- NEU2 (neuraminidase 2)
- NPEPL1 (aminopeptidase like 1)
- NPRL3 (NPR3 like, GATOR1 complex subunit)
- NQO2 (N-ribosyldihydronicotinamide:quinone dehydrogenase 2)
- OGT (O-linked N-acetylglucosamine (GlcNAc) transferase)
- OTOF (otoferlin)
- PAIP1 (poly(A) binding protein interacting protein 1)
- PCBD1 (pterin-4 alpha-carbinolamine dehydratase 1)
- PGAM1 (phosphoglycerate mutase 1)
- PHKA1 (phosphorylase kinase regulatory subunit alpha 1)
- PIGF (phosphatidylinositol glycan anchor biosynthesis class F)
- PKLR (pyruvate kinase L/R)
- PLSCR2 (phospholipid scramblase 2)
- PLXDC1 (plexin domain containing 1)
- PNLIPRP2 (pancreatic lipase related protein 2 (gene/pseudogene))
- PPP1R14B (protein phosphatase 1 regulatory inhibitor subunit 14B)
- PROS1 (protein S)
- PRX (periaxin)
- PTMA (prothymosin alpha)
- RAB11FIP2 (RAB11 family interacting protein 2)
- RBMS1 (RNA binding motif single stranded interacting protein 1)
- REEP4 (receptor accessory protein 4)
- RPA1 (replication protein A1)
- RPA2 (replication protein A2)
- RPL18 (ribosomal protein L18)
- RPS6KB1 (ribosomal protein S6 kinase B1)
- RREB1 (ras responsive element binding protein 1)
- RRS1 (regulator of ribosome synthesis 1)
- SERPINB13 (serpin family B member 13)
- SLC22A1 (solute carrier family 22 member 1)
- SLC29A1 (solute carrier family 29 member 1 (Augustine blood group))
- SLC30A10 (solute carrier family 30 member 10)
- SLC38A7 (solute carrier family 38 member 7)
- SLC3A2 (solute carrier family 3 member 2)
- SOS2 (SOS Ras/Rho guanine nucleotide exchange factor 2)
- SOX11 (SRY-box transcription factor 11)
- SQLE (squalene epoxidase)
- SRCAP (Snf2 related CREBBP activator protein)
- SSTR3 (somatostatin receptor 3)
- ST6GAL1 (ST6 beta-galactoside alpha-2,6-sialyltransferase 1)
- STK10 (serine/threonine kinase 10)
- TBC1D1 (TBC1 domain family member 1)
- TFEB (transcription factor EB)
- TM4SF1 (transmembrane 4 L six family member 1)
- UBR7 (ubiquitin protein ligase E3 component n-recognin 7)
- USP15 (ubiquitin specific peptidase 15)
- VIPAS39 (VPS33B interacting protein, apical-basolateral polarity regulator, spe-39 homolog)
- XBP1 (X-box binding protein 1)
- ZNF329 (zinc finger protein 329)

Down-regulated or lower (75):
- ABHD5 (abhydrolase domain containing 5, lysophosphatidic acid acyltransferase)
- ACO2 (aconitase 2)
- ADGRB3 (adhesion G protein-coupled receptor B3)
- ADH5 (alcohol dehydrogenase 5 (class III), chi polypeptide)
- ADRB2 (adrenoceptor beta 2)
- ADSS2 (adenylosuccinate synthase 2)
- AKR1C1 (aldo-keto reductase family 1 member C1)
- AKT1 (AKT serine/threonine kinase 1)
- ANO10 (anoctamin 10)
- AP3S2 (adaptor related protein complex 3 subunit sigma 2)
- APOC4 (apolipoprotein C4)
- APRT (adenine phosphoribosyltransferase)
- ARFRP1 (ARF related protein 1)
- ARHGAP15 (Rho GTPase activating protein 15)
- ART3 (ADP-ribosyltransferase 3 (inactive))
- ARTN (artemin)
- ASGR2 (asialoglycoprotein receptor 2)
- ASH1L (ASH1 like histone lysine methyltransferase)
- AURKA (aurora kinase A)
- BECN1 (beclin 1)
- BHLHE40 (basic helix-loop-helix family member e40)
- BIRC2 (baculoviral IAP repeat containing 2)
- BLNK (B cell linker)
- BLOC1S1 (biogenesis of lysosomal organelles complex 1 subunit 1)
- BMP15 (bone morphogenetic protein 15)
- BRCA2 (BRCA2 DNA repair associated)
- BTC (betacellulin)
- CACNB1 (calcium voltage-gated channel auxiliary subunit beta 1)
- CAV1 (caveolin 1)
- CBLB (Cbl proto-oncogene B)
- CCDC33 (coiled-coil domain containing 33)
- CCDC81 (coiled-coil domain containing 81)
- CCND3 (cyclin D3)
- CD55 (CD55 molecule (Cromer blood group))
- CD86 (CD86 molecule)
- CDKN2D (cyclin dependent kinase inhibitor 2D)
- CIB2 (calcium and integrin binding family member 2)
- CLDN7 (claudin 7)
- CNOT4 (CCR4-NOT transcription complex subunit 4)
- CNOT6 (CCR4-NOT transcription complex subunit 6)
- DHRS2 (dehydrogenase/reductase 2)
- DPT (dermatopontin)
- DSCR4 (Down syndrome critical region 4)
- ELOC (elongin C)
- EMC9 (ER membrane protein complex subunit 9)
- ERG (ETS transcription factor ERG)
- ESS2 (ess-2 spliceosome associated protein)
- FAM163A (family with sequence similarity 163 member A)
- FH (fumarate hydratase)
- FOXG1 (forkhead box G1)
- FXR1 (FMR1 autosomal homolog 1)
- GAPDH (glyceraldehyde-3-phosphate dehydrogenase)
- GLRB (glycine receptor beta)
- GRN (granulin precursor)
- HCN2 (hyperpolarization activated cyclic nucleotide gated potassium and sodium channel 2)
- HESX1 (HESX homeobox 1)
- IFT81 (intraflagellar transport 81)
- LMF2 (lipase maturation factor 2)
- MBNL2 (muscleblind like splicing regulator 2)
- PARP2 (poly(ADP-ribose) polymerase 2)
- PLCB3 (phospholipase C beta 3)
- PLEKHJ1 (pleckstrin homology domain containing J1)
- PMPCA (peptidase, mitochondrial processing subunit alpha)
- PNLIPRP2 (pancreatic lipase related protein 2 (gene/pseudogene))
- RAB27A (RAB27A, member RAS oncogene family)
- RARB (retinoic acid receptor beta)
- RETREG2 (reticulophagy regulator family member 2)
- RFNG (RFNG O-fucosylpeptide 3-beta-N-acetylglucosaminyltransferase)
- SATB1 (SATB homeobox 1)
- SMC3 (structural maintenance of chromosomes 3)
- SOX4 (SRY-box transcription factor 4)
- ST3GAL6 (ST3 beta-galactoside alpha-2,3-sialyltransferase 6)
- TACC2 (transforming acidic coiled-coil containing protein 2)
- YME1L1 (YME1 like 1 ATPase)
- ZNF862 (zinc finger protein 862)
